Set: CPC006 THP1 6H-BRD-K52075040-44.4
Species: Homo sapiens
Database: Enrichr library LINCS L1000 Chem Pert
Set type: genes differentially expressed after treatment with a drug or compound
Resource: https://clue.io/

Up-regulated or higher (104):
ABCA1, AKAP13, AKAP8L, AKAP9, ALOX5AP, ANKRA2, ANKRD12, ANKRD26, ARID4B, ARPC2, ATP6V0A2, BAP1, BBX, BCL7C, BFSP2, BIRC3, BRD3OS, BTD, C11ORF48, C5, CALM3, CAPN10, CAPN3, CAPRIN1, CASP1,
CCDC144A, CCHCR1, CCL25, CCNA2, CCNB1, CDHR1, CEP104, CEP97, CGREF1, CHD5, CLEC16A, COL11A2, DENR, DICER1, DYNC1LI2, DYRK2, EI24, EP300, ERG, ERLIN1, ESR1, FAM131B, FBXO9, GGCX, GJD2,
GTF2H3, GYS1, HDC, HFE, HMBS, HSP90B1, HSPH1, HUNK, IDUA, IFT122, IGHM, ITGA4, KBTBD2, KIF5C, KLHL35, KNG1, LBR, LOXL1, LRFN4, MARS1, MELK, MPC2, MRM2, MTF2, MVB12B,
NALF2, NEU2, NOX4, NR0B1, NR0B2, NSUN6, NTRK2, NUP214, PAX8, PHGDH, PIP4K2A, PKP3, PLS1, POU4F2, PPP1R14B, PTK2B, RITA1, SLC19A4P, SMC1A, SPACA9, STIMATE, SYNGR3, TJAP1, TMEM109, TMEM258,
ULK2, VWA7, YME1L1, ZNF451

Down-regulated or lower (110):
- TIMM9 (translocase of inner mitochondrial membrane 9)
- IER3 (immediate early response 3)
- CPOX (coproporphyrinogen oxidase)
- ADK (adenosine kinase)
- RBMS1 (RNA binding motif single stranded interacting protein 1)
- ARHGAP33 (Rho GTPase activating protein 33)
- ECEL1 (endothelin converting enzyme like 1)
- AIMP2 (aminoacyl tRNA synthetase complex interacting multifunctional protein 2)
- CSF1 (colony stimulating factor 1)
- GABRE (gamma-aminobutyric acid type A receptor subunit epsilon)
- CLTB (clathrin light chain B)
- AKAP1 (A-kinase anchoring protein 1)
- LOC100499177
- SLC26A1 (solute carrier family 26 member 1)
- EIF5A (eukaryotic translation initiation factor 5A)
- CRYAB (crystallin alpha B)
- AKR1C1 (aldo-keto reductase family 1 member C1)
- RBM6 (RNA binding motif protein 6)
- EIF4E (eukaryotic translation initiation factor 4E)
- QTGAL (queuosine-tRNA galactosyltransferase)
- CDK10 (cyclin dependent kinase 10)
- ARL6IP4 (ARF like GTPase 6 interacting protein 4)
- JADE2 (jade family PHD finger 2)
- FAM149A (family with sequence similarity 149 member A)
- FBN1 (fibrillin 1)
- GPATCH8 (G-patch domain containing 8)
- AKAP10 (A-kinase anchoring protein 10)
- GRN (granulin precursor)
- MRPL12 (mitochondrial ribosomal protein L12)
- EVC (EvC ciliary complex subunit 1)
- FMO2 (flavin containing dimethylaniline monoxygenase 2)
- CLCNKB (chloride voltage-gated channel Kb)
- CALML5 (calmodulin like 5)
- COL4A3 (collagen type IV alpha 3 chain)
- PIK3C3 (phosphatidylinositol 3-kinase catalytic subunit type 3)
- NCK2 (NCK adaptor protein 2)
- BMP1 (bone morphogenetic protein 1)
- LAMB4 (laminin subunit beta 4)
- RREB1 (ras responsive element binding protein 1)
- EPHX2 (epoxide hydrolase 2)
- ZNF451 (zinc finger protein 451)
- GATA3 (GATA binding protein 3)
- IKBKB (inhibitor of nuclear factor kappa B kinase subunit beta)
- CEP57 (centrosomal protein 57)
- ACOT7 (acyl-CoA thioesterase 7)
- ST6GAL1 (ST6 beta-galactoside alpha-2,6-sialyltransferase 1)
- FERMT2 (FERM domain containing kindlin 2)
- CD320 (CD320 molecule)
- CEP290 (centrosomal protein 290)
- POLR2K (RNA polymerase II, I and III subunit K)
- TMEM242 (transmembrane protein 242)
- HSF1 (heat shock transcription factor 1)
- EPB41L2 (erythrocyte membrane protein band 4.1 like 2)
- NUP62 (nucleoporin 62)
- KIT (KIT proto-oncogene, receptor tyrosine kinase)
- MAPKAPK2 (MAPK activated protein kinase 2)
- TMT1A (thiol methyltransferase 1A)
- CYP1A1 (cytochrome P450 family 1 subfamily A member 1)
- CPEB1 (cytoplasmic polyadenylation element binding protein 1)
- ABHD2 (abhydrolase domain containing 2, acylglycerol lipase)
- CPE (carboxypeptidase E)
- CALM1 (calmodulin 1)
- CD68 (CD68 molecule)
- ARID5B (AT-rich interaction domain 5B)
- RC3H2 (ring finger and CCCH-type domains 2)
- IVNS1ABP (influenza virus NS1A binding protein)
- SMARCC1 (SWI/SNF related BAF chromatin remodeling complex subunit C1)
- HSPA1A (heat shock protein family A (Hsp70) member 1A)
- OPRM1 (opioid receptor mu 1)
- NRAS (NRAS proto-oncogene, GTPase)
- ARF1 (ARF GTPase 1)
- CDC20 (cell division cycle 20)
- HESX1 (HESX homeobox 1)
- DHRS7 (dehydrogenase/reductase 7)
- CTTN (cortactin)
- ARTN (artemin)
- ZBTB3 (zinc finger and BTB domain containing 3)
- DCAF8 (DDB1 and CUL4 associated factor 8)
- SLITRK2 (SLIT and NTRK like family member 2)
- SMNDC1 (survival motor neuron domain containing 1)
- TSR3 (TSR3 ribosome maturation factor)
- CYP3A43 (cytochrome P450 family 3 subfamily A member 43)
- EXTL3 (exostosin like glycosyltransferase 3)
- BHMT2 (betaine--homocysteine S-methyltransferase 2)
- CHGA (chromogranin A)
- CCR10 (C-C motif chemokine receptor 10)
- DPP6 (dipeptidyl peptidase like 6)
- RXYLT1 (ribitol xylosyltransferase 1)
- BNIP3 (BCL2 interacting protein 3)
- COBLL1 (cordon-bleu WH2 repeat protein like 1)
- FAM50A (family with sequence similarity 50 member A)
- LMF2 (lipase maturation factor 2)
- KIAA0319L (KIAA0319 like)
- GNAT1 (G protein subunit alpha transducin 1)
- HBB (hemoglobin subunit beta)
- BTG4 (BTG anti-proliferation factor 4)
- ANAPC5 (anaphase promoting complex subunit 5)
- ADRA1A (adrenoceptor alpha 1A)
- ATG3 (autophagy related 3)
- IKBKE (inhibitor of nuclear factor kappa B kinase subunit epsilon)
- SERPINA6 (serpin family A member 6)
- PAIP1 (poly(A) binding protein interacting protein 1)
- ATP2B1 (ATPase plasma membrane Ca2+ transporting 1)
- DDX3X (DEAD-box helicase 3 X-linked)
- ICAM3 (intercellular adhesion molecule 3)
- ZNF862 (zinc finger protein 862)
- EYA2 (EYA transcriptional coactivator and phosphatase 2)
- CAST (calpastatin)
- BAIAP2 (BAR/IMD domain containing adaptor protein 2)
- CAMK2A (calcium/calmodulin dependent protein kinase II alpha)
